Silenced gene: ZNF197
Species: Homo sapiens
Database: CM4AI KOLF21J CRISPRi Gene Perturbation Atlas, Harmonizome

Up-regulated genes (269):
ABCD2, ACOT12, ADGRG7, AICDA, ALG10B, ALPG, ANKS4B, AOC1, APLNR, APOBEC4, AQP1, AQP9, ARL13A, ART1, ASB17, ASCL2, ASGR2, ATL2, ATP13A5, ATP5ME, BBS5, BCAS1, BMP3, BOC, BRAT1,
BTBD19, BTC, BTNL9, C18orf63, C1orf74, C1QL3, C2CD4D, C3orf62, C5orf52, C7orf57, C8orf48, C8orf74, CALML5, CAMK2B, CBLN3, CCDC17, CCDC80, CCDC83, CCR6, CD226, CDK19, CDKN1C, CDR2L, CEBPZOS, CELA3B,
CFAP276, CFHR4, CHRNA1, CIITA, CIMAP1B, CLDN9, CLEC14A, CNEP1R1, COX6A2, CPA1, CPA2, CPB2, CSAG3, CT83, CTPS2, CTXN2, CTXN3, CXCL14, CXCR4, CXorf65, CYB5R4, CYP4F12, DCST1, DDX53, DEFB124,
DGCR6, DISP2, DLX2, DNAJC30, DUXB, ELOVL1, EMID1, EMP1, ERCC8, ERVFRD-1, FAM240A, FAM9B, FCGR3A, FCMR, FECH, FGF21, FGL2, FGR, FNDC11, FSHR, FYB1, FYB2, GADL1, GARIN6, GARS1,
GATA6, GATAD1, GJA3, GMNC, GNA15, GOLGA8K, GOLGA8T, GPBAR1, GPR149, GPRC6A, GRHL1, GZMM, HBA1, HHATL, HHLA2, HLA-DPA1, HLA-DRB5, HMGB4, HSF1, IER2, IFITM2, IGFBP7, IL10RA, IL27, IL3RA,
IRAG2, IRX1, ISLR2, ISM2, ITGA8, ITGB3, IZUMO4, KBTBD8, KCNC2, KCTD11, KIF12, KISS1, KLK6, KRT15, LAS1L, LCN12, LCN15, LGSN, LILRB3, LOC122526780, LRFN4, LRRC24, LRRC38, LRRC61, LRRC74B,
LST1, MAGEC3, MORN5, MPP4, MRPL4, MS4A13, MTNR1B, MUC22, MYH6, MYH8, MYL1, MYMK, NAA11, NCOR1, NEU3, NKX2-6, NKX3-1, NPSR1, NR1I2, NR4A3, OGA, OLIG1, OR2A12, P2RX1, PCDH17,
PCDHGA2, PCMTD1, PEAK3, PHGDH, PLAU, PLEKHA8, PLEKHO2, PLPP2, PMCH, POU3F1, POU3F3, POU4F1, PPARD, PPP1R27, PRH2, PRICKLE4, PRR35, PRSS38, PRSS55, PRSS56, PTCHD3, PTPN20, PYHIN1, RAPGEF4, RCAN1,
RGPD3, RGS21, RGS8, RHOXF2, RNF11, RNF224, RRM2, RS1, RSPH6A, RSPO1, RTN4RL1, SCAND3, SCGN, SECISBP2, SELP, SERPINB12, SGPP1, SHC4, SHE, SHISA8, SIDT1, SIRPG, SLC18B1, SLC34A1, SLC39A4,
SMAD3, SMCP, SPAG17, SPAG6, SPDEF, SPRYD3, SPTA1, SSTR5, STMP1, SULT1E1, SUV39H2, SYCP1, TAF9B, TBC1D3L, TCP11X2, THOC2, THTPA, TIGIT, TMEM273, TMPRSS15, TNFSF9, TOGARAM1, TRIM7, TTC16, TUBA3E,
UBA7, UBE2J1, UMODL1, UTS2R, VCX3B, VPREB3, VSTM1, VSX1, WDR97, WFDC3, WFDC9, WNT2, ZC3H4, ZIM2, ZNF44, ZNF503, ZNF610, ZNF683, ZNF836
